Organism: Homo sapiens
Source: Enrichr library LINCS L1000 Chem Pert
Set type: genes differentially expressed after treatment with a drug or compound
Resource: https://clue.io/

Up-regulated or higher (95):
ABCG1, ACBD3, ACKR3, ANXA3, ARHGEF2, ASNS, CBS, CCDC6, CCL18, CCPG1, CD24, CD55, CDK5RAP3, CDKN1A, CELF2, CLCN3, CLDN3, CLIC5, CTSL, CYP4B1, DCLK1, DDIT4, DDX17, DUSP4, EGR3,
EIF4EBP1, EPCAM, EPRS1, FRY, FTH1, FZD5, GAB2, GADD45A, GADD45B, GDF15, GFPT1, GSTT1, HES1, HLA-DQA1, HMOX1, HSPA6, HTATIP2, IDH1, IDS, IFRD1, IL32, KLF4, KLF5, MBNL2, MKRN1,
MTSS1, NDRG1, NEAT1, NEBL, NFIL3, NFKBIA, NUPR1, PALLD, PCK2, PCP4, PECAM1, PHF20, PHGDH, PHLDA2, PLIN2, PRSS8, PSAT1, PTPRF, RAP1GAP, RIT1, S100A14, SARS1, SERPINE1, SH3YL1, SLC3A2,
SLC7A1, SLC7A11, SNHG32, SQSTM1, STK26, TJP2, TNFRSF10B, TPP1, TRAF5, TRIM16, TRIM8, TSC22D3, TSKU, TSPAN12, TXNRD1, VAT1, VEGFA, ZFP36, ZMYM2, ZMYND8

Down-regulated or lower (99):
A2M ABHD17A ACAT2 ANXA1 ASF1B ASPM ATAD2 AURKA AURKB BIRC5 BTG3 C3 CA2 CALR CCDC86 CCNA2 CCNB2 CCNE2 CCNF CD74 CDC20 CDC45 CDCA3 CDK1 CDKN2C
CDKN3 CETN2 COL1A1 CSRP2 CXCL14 DCK DHRS2 DNAJC9 EMP1 FABP7 FASN FCER1A FEN1 GINS2 GPM6B GRWD1 GTSE1 H2AX HEBP1 HOXC6 IGHM IL7R INSIG1 KIF20A KIF4A
KRT15 LIG1 LPAR6 MAGEA3 MCM10 MPC2 MXRA7 MYBL1 NCAPG NCAPH NELL2 NR1H2 NRIP1 NRIP3 NUSAP1 OIP5 PCNA PDE4B PDLIM1 PLEKHJ1 POLE2 PRR5 PTTG1 PXMP2 RAD51AP1
RAD51C RPA3 RRM2 S100A7 SC5D SHCBP1 SKP1 SLC25A14 SPARC SPINK1 SPINK5 TCFL5 TCTN1 TF TK1 TPSAB1 TPSB2 TRIP13 TUBB2A TUBB3 TUBB4B UBR7 UGDH ZWINT

Gene set: LJP008 MCF7 24H-CGK-733-10
